Gene list: Ixazomib_SW 1088
Species: Homo sapiens
Database: Harmonizome dataset Tahoe Therapeutics Tahoe 100M Perturbation Atlas
Description: Ixazomib perturbation in SW 1088 cell line (Tahoe Therapeutics)
Set type: drug perturbation
Association: gene-drug perturbation associations by differential expression of gene following drug perturbation
Measurement: gene expression by RNA-seq

Increased expression (100):
- TGFBI (transforming growth factor beta induced)
- EGFR (epidermal growth factor receptor)
- HSP90B1 (heat shock protein 90 beta family member 1)
- VEGFA (vascular endothelial growth factor A)
- IGFBP3 (insulin like growth factor binding protein 3)
- ERRFI1 (ERBB receptor feedback inhibitor 1)
- TIMP3 (TIMP metallopeptidase inhibitor 3)
- FNDC3B (fibronectin type III domain containing 3B)
- TNS3 (tensin 3)
- CALD1 (caldesmon 1)
- AGAP1 (ArfGAP with GTPase domain, ankyrin repeat and PH domain 1)
- CALR (calreticulin)
- MYH9 (myosin heavy chain 9)
- NRXN3 (neurexin 3)
- CDH13 (cadherin 13)
- IL6 (interleukin 6)
- ARRDC3 (arrestin domain containing 3)
- COL6A1 (collagen type VI alpha 1 chain)
- COL5A1 (collagen type V alpha 1 chain)
- PTPN12 (protein tyrosine phosphatase non-receptor type 12)
- TTC3 (tetratricopeptide repeat domain 3)
- ITGA2 (integrin subunit alpha 2)
- EEF2 (eukaryotic translation elongation factor 2)
- GOLGB1 (golgin B1)
- HSP90AA1 (heat shock protein 90 alpha family class A member 1)
- TEAD1 (TEA domain transcription factor 1)
- ZMYND8 (zinc finger MYND-type containing 8)
- RUNX1 (RUNX family transcription factor 1)
- HSP90AB1 (heat shock protein 90 alpha family class B member 1)
- LRRFIP1 (LRR binding FLII interacting protein 1)
- CDK13 (cyclin dependent kinase 13)
- PPP1R15A (protein phosphatase 1 regulatory subunit 15A)
- HMGA2 (high mobility group AT-hook 2)
- ZBTB20 (zinc finger and BTB domain containing 20)
- PDIA6 (protein disulfide isomerase family A member 6)
- EXOC4 (exocyst complex component 4)
- VEGFC (vascular endothelial growth factor C)
- FLNA (filamin A)
- JARID2 (jumonji and AT-rich interaction domain containing 2)
- NBAS (NBAS subunit of NRZ tethering complex)
- EXT1 (exostosin glycosyltransferase 1)
- RABGEF1 (RAB guanine nucleotide exchange factor 1)
- USP34 (ubiquitin specific peptidase 34)
- PTPN14 (protein tyrosine phosphatase non-receptor type 14)
- PRELID2 (PRELI domain containing 2)
- ZCCHC7 (zinc finger CCHC-type containing 7)
- NDRG1 (N-myc downstream regulated 1)
- F3 (coagulation factor III, tissue factor)
- MYLK (myosin light chain kinase)
- MSN (moesin)
- SMAD3 (SMAD family member 3)
- ZNF638 (zinc finger protein 638)
- RAI14 (retinoic acid induced 14)
- TNIP1 (TNFAIP3 interacting protein 1)
- TANC2 (tetratricopeptide repeat, ankyrin repeat and coiled-coil containing 2)
- GRB10 (growth factor receptor bound protein 10)
- RNF216 (ring finger protein 216)
- GLIS3 (GLIS family zinc finger 3)
- MYO10 (myosin X)
- TRIO (trio Rho guanine nucleotide exchange factor)
- PLEC (plectin)
- SMYD3 (SET and MYND domain containing 3)
- FNIP1 (folliculin interacting protein 1)
- NFE2L1 (NFE2 like bZIP transcription factor 1)
- HYOU1 (hypoxia up-regulated 1)
- RIN2 (Ras and Rab interactor 2)
- CANX (calnexin)
- NCOR2 (nuclear receptor corepressor 2)
- STC2 (stanniocalcin 2)
- LUC7L2 (LUC7 like 2, pre-mRNA splicing factor)
- ZNF395 (zinc finger protein 395)
- WNT5A (Wnt family member 5A)
- SIL1 (SIL1 nucleotide exchange factor)
- DSCAM (DS cell adhesion molecule)
- RNF213 (ring finger protein 213)
- ANXA5 (annexin A5)
- PDXDC1 (pyridoxal dependent decarboxylase domain containing 1)
- PLOD2 (procollagen-lysine,2-oxoglutarate 5-dioxygenase 2)
- CADM1 (cell adhesion molecule 1)
- SEC31A (SEC31 homolog A, COPII component)
- KYNU (kynureninase)
- FRMD4A (FERM domain containing 4A)
- NKTR (natural killer cell triggering receptor)
- TFPI (tissue factor pathway inhibitor)
- SDK1 (sidekick cell adhesion molecule 1)
- PRKCA (protein kinase C alpha)
- BPTF (bromodomain PHD finger transcription factor)
- HIVEP3 (HIVEP zinc finger 3)
- MMP2 (matrix metallopeptidase 2)
- ASCC3 (activating signal cointegrator 1 complex subunit 3)
- RALY (RALY heterogeneous nuclear ribonucleoprotein)
- OSMR (oncostatin M receptor)
- SIPA1L1 (signal induced proliferation associated 1 like 1)
- N4BP2L2 (NEDD4 binding protein 2 like 2)
- CYLD (CYLD lysine 63 deubiquitinase)
- KCNMA1 (potassium calcium-activated channel subfamily M alpha 1)
- HNRNPC (heterogeneous nuclear ribonucleoprotein C)
- CLTC (clathrin heavy chain)
- ITPR1 (inositol 1,4,5-trisphosphate receptor type 1)
- ATXN1 (ataxin 1)

Decreased expression (100):
GAPDH, SPARC, MT2A, COL1A1, COL1A2, TMSB10, PTMA, ELL2, VIM, CD44, HSPA5, POTEF, MARCKS, MAP1B, SERPINE1, SCD, LMAN1, CALU, NUCKS1, ITGA5, ANXA2, IGFBP7, TUBB, ITGB1, TFG,
RHEB, TOP2A, UGCG, MT1X, OGA, CCNI, CYP1B1, ARF1, COL5A2, HLA-C, EIF1, THY1, GNAS, RPL28, WASF2, CD109, TUBA1B, S100A9, S100A10, SERPINE2, TM4SF1, HMGB1, ZNF217, LOX, KLHDC10,
SRP54, PRSS23, DIAPH3, TPX2, TXNIP, MATR3, CD99, ANLN, SRGN, MKI67, CALM2, FN1, MAP4K5, ZNF292, LOC112694756, CAPZA2, EDIL3, H3-3B, EIF3A, HLA-A, RHOA, RSRC2, CST3, YBX3, PRRC1,
TMEM158, NALF1, PDE4D, COL3A1, GNAI3, TRA2A, RAP1A, PHF20, RPS5, GARS1, ABL2, SEPTIN7, MAP1LC3B, HBP1, TIMP1, SSBP2, CENPF, HLA-B, GPBP1, RBM39, PHLDA1, LGALS1, DNAJC1, DCTN4, BIRC2
